# Gemcitabine_SW 1271

Organism: Homo sapiens
Source: Harmonizome dataset Tahoe Therapeutics Tahoe 100M Perturbation Atlas
Set type: drug perturbation
Association: gene-drug perturbation associations by differential expression of gene following drug perturbation
Measurement: gene expression by RNA-seq

Gemcitabine perturbation in SW 1271 cell line (Tahoe Therapeutics)

Increased expression (100):
- BIRC3 (baculoviral IAP repeat containing 3)
- SQSTM1 (sequestosome 1)
- HSP90AB1 (heat shock protein 90 alpha family class B member 1)
- TXNRD1 (thioredoxin reductase 1)
- HIVEP2 (HIVEP zinc finger 2)
- HSP90B1 (heat shock protein 90 beta family member 1)
- HSP90AA1 (heat shock protein 90 alpha family class A member 1)
- SLC4A7 (solute carrier family 4 member 7)
- CXCL8 (C-X-C motif chemokine ligand 8)
- ZSWIM6 (zinc finger SWIM-type containing 6)
- CRIM1 (cysteine rich transmembrane BMP regulator 1)
- SAMD4A (sterile alpha motif domain containing 4A)
- SH3KBP1 (SH3 domain containing kinase binding protein 1)
- PPP1R15A (protein phosphatase 1 regulatory subunit 15A)
- ENO1 (enolase 1)
- SMAD3 (SMAD family member 3)
- NFAT5 (nuclear factor of activated T cells 5)
- INTS6 (integrator complex subunit 6)
- ABTB2 (ankyrin repeat and BTB domain containing 2)
- EGFR (epidermal growth factor receptor)
- SVIL (supervillin)
- ANXA1 (annexin A1)
- SPTAN1 (spectrin alpha, non-erythrocytic 1)
- ANXA2 (annexin A2)
- IPO7 (importin 7)
- B2M (beta-2-microglobulin)
- TIPARP (TCDD inducible poly(ADP-ribose) polymerase)
- PKM (pyruvate kinase M1/2)
- PRKCA (protein kinase C alpha)
- PABPC1 (poly(A) binding protein cytoplasmic 1)
- JUN (Jun proto-oncogene, AP-1 transcription factor subunit)
- POTEF (POTE ankyrin domain family member F)
- SRRM2 (serine/arginine repetitive matrix 2)
- TLE4 (TLE family member 4, transcriptional corepressor)
- LPP (LIM domain containing preferred translocation partner in lipoma)
- ARIH1 (ariadne RBR E3 ubiquitin protein ligase 1)
- LIMS1 (LIM zinc finger domain containing 1)
- AKAP9 (A-kinase anchoring protein 9)
- SLC2A3 (solute carrier family 2 member 3)
- EEF2 (eukaryotic translation elongation factor 2)
- EPB41L2 (erythrocyte membrane protein band 4.1 like 2)
- NEDD4L (NEDD4 like E3 ubiquitin protein ligase)
- NFKBIA (NFKB inhibitor alpha)
- CANX (calnexin)
- CEMIP2 (cell migration inducing hyaluronidase 2)
- NFE2L2 (NFE2 like bZIP transcription factor 2)
- GOLGB1 (golgin B1)
- DOCK4 (dedicator of cytokinesis 4)
- MACF1 (microtubule actin crosslinking factor 1)
- EIF2S2 (eukaryotic translation initiation factor 2 subunit beta)
- CALR (calreticulin)
- CLDN1 (claudin 1)
- HNRNPC (heterogeneous nuclear ribonucleoprotein C)
- CAMKMT (calmodulin-lysine N-methyltransferase)
- AKAP12 (A-kinase anchoring protein 12)
- HSPH1 (heat shock protein family H (Hsp110) member 1)
- EZR (ezrin)
- FOS (Fos proto-oncogene, AP-1 transcription factor subunit)
- MBNL2 (muscleblind like splicing regulator 2)
- RPS12 (ribosomal protein S12)
- PALM2AKAP2 (PALM2 and AKAP2 fusion)
- ABCA5 (ATP binding cassette subfamily A member 5)
- GLS2 (glutaminase 2)
- CTNNA1 (catenin alpha 1)
- ACSL3 (acyl-CoA synthetase long chain family member 3)
- EIF1 (eukaryotic translation initiation factor 1)
- CLIP1 (CAP-Gly domain containing linker protein 1)
- MED13 (mediator complex subunit 13)
- LOC102724023 (glutamine amidotransferase class 1 domain containing 3B)
- NPM1 (nucleophosmin 1)
- RSRC2 (arginine and serine rich coiled-coil 2)
- SETX (senataxin)
- LIMA1 (LIM domain and actin binding 1)
- IRAK2 (interleukin 1 receptor associated kinase 2)
- AHR (aryl hydrocarbon receptor)
- NFKB1 (nuclear factor kappa B subunit 1)
- CTNNB1 (catenin beta 1)
- JARID2 (jumonji and AT-rich interaction domain containing 2)
- RALY (RALY heterogeneous nuclear ribonucleoprotein)
- BIRC6 (baculoviral IAP repeat containing 6)
- SEC31A (SEC31 homolog A, COPII component)
- MBNL1 (muscleblind like splicing regulator 1)
- RALGAPA1 (Ral GTPase activating protein catalytic subunit alpha 1)
- HDAC9 (histone deacetylase 9)
- BAZ1A (bromodomain adjacent to zinc finger domain 1A)
- OSBPL8 (oxysterol binding protein like 8)
- ITPRID2 (ITPR interacting domain containing 2)
- AFF4 (ALF transcription elongation factor 4)
- PTGES2 (prostaglandin E synthase 2)
- CALU (calumenin)
- HERC4 (HECT and RLD domain containing E3 ubiquitin protein ligase 4)
- CPNE8 (copine 8)
- ASPH (aspartate beta-hydroxylase)
- EEF1A1 (eukaryotic translation elongation factor 1 alpha 1)
- TRAM2 (translocation associated membrane protein 2)
- BZW1 (basic leucine zipper and W2 domains 1)
- CALM2 (calmodulin 2)
- SLC38A2 (solute carrier family 38 member 2)
- SPIRE1 (spire type actin nucleation factor 1)
- BICD1 (BICD cargo adaptor 1)

Decreased expression (100):
- GAPDH (glyceraldehyde-3-phosphate dehydrogenase)
- SMYD3 (SET and MYND domain containing 3)
- PRELID2 (PRELI domain containing 2)
- RBM39 (RNA binding motif protein 39)
- ZC3HAV1 (zinc finger CCCH-type containing, antiviral 1)
- RAD51B (RAD51 paralog B)
- PITPNC1 (phosphatidylinositol transfer protein cytoplasmic 1)
- TMSB10 (thymosin beta 10)
- VIM (vimentin)
- GBE1 (1,4-alpha-glucan branching enzyme 1)
- NDRG1 (N-myc downstream regulated 1)
- HMGA2 (high mobility group AT-hook 2)
- DST (dystonin)
- TAS2R14 (taste 2 receptor member 14)
- SEMA4B (semaphorin 4B)
- PDE4D (phosphodiesterase 4D)
- CNOT2 (CCR4-NOT transcription complex subunit 2)
- SREK1 (splicing regulatory glutamic acid and lysine rich protein 1)
- PLOD2 (procollagen-lysine,2-oxoglutarate 5-dioxygenase 2)
- ZNF292 (zinc finger protein 292)
- NT5E (5'-nucleotidase ecto)
- TANC2 (tetratricopeptide repeat, ankyrin repeat and coiled-coil containing 2)
- OSMR (oncostatin M receptor)
- THSD4 (thrombospondin type 1 domain containing 4)
- PGK1 (phosphoglycerate kinase 1)
- IMMP2L (inner mitochondrial membrane peptidase subunit 2)
- YBX3 (Y-box binding protein 3)
- PTK2 (protein tyrosine kinase 2)
- RPL35A (ribosomal protein L35a)
- DNER (delta/notch like EGF repeat containing)
- PRH1 (proline rich protein HaeIII subfamily 1)
- LUC7L3 (LUC7 like 3 pre-mRNA splicing factor)
- TGFBR2 (transforming growth factor beta receptor 2)
- UBE2E2 (ubiquitin conjugating enzyme E2 E2)
- STRN3 (striatin 3)
- DSCAM (DS cell adhesion molecule)
- TRPC4AP (transient receptor potential cation channel subfamily C member 4 associated protein)
- IGF1R (insulin like growth factor 1 receptor)
- FTH1 (ferritin heavy chain 1)
- WSB1 (WD repeat and SOCS box containing 1)
- GPC6 (glypican 6)
- ZNF609 (zinc finger protein 609)
- FMN1 (formin 1)
- KLF7 (KLF transcription factor 7)
- WDPCP (WD repeat containing planar cell polarity effector)
- NAV2 (neuron navigator 2)
- ZMYND8 (zinc finger MYND-type containing 8)
- WDFY3 (WD repeat and FYVE domain containing 3)
- TM4SF1 (transmembrane 4 L six family member 1)
- PTMA (prothymosin alpha)
- ACER3 (alkaline ceramidase 3)
- RIGI (RNA sensor RIG-I)
- FMNL2 (formin like 2)
- IFIT3 (interferon induced protein with tetratricopeptide repeats 3)
- LAMA5 (laminin subunit alpha 5)
- WDR45B (WD repeat domain 45B)
- PPFIA1 (PPFI scaffold protein A1)
- DENND1A (DENN domain containing 1A)
- ERC2 (ELKS/RAB6-interacting/CAST family member 2)
- MTHFD1L (methylenetetrahydrofolate dehydrogenase (NADP+ dependent) 1 like)
- UACA (uveal autoantigen with coiled-coil domains and ankyrin repeats)
- ANKRD12 (ankyrin repeat domain 12)
- NUCKS1 (nuclear casein kinase and cyclin dependent kinase substrate 1)
- OASL (2'-5'-oligoadenylate synthetase like)
- PNISR (PNN interacting serine and arginine rich protein)
- IGFBP3 (insulin like growth factor binding protein 3)
- ELL2 (elongation factor for RNA polymerase II 2)
- KCMF1 (potassium channel modulatory factor 1)
- IFIT2 (interferon induced protein with tetratricopeptide repeats 2)
- HILPDA (hypoxia inducible lipid droplet associated)
- SNX14 (sorting nexin 14)
- VCL (vinculin)
- TBL1X (transducin beta like 1 X-linked)
- PRSS23 (serine protease 23)
- DYNLRB1 (dynein light chain roadblock-type 1)
- SEPTIN7 (septin 7)
- SCLT1 (sodium channel and clathrin linker 1)
- MAP3K5 (mitogen-activated protein kinase kinase kinase 5)
- MAP2K4 (mitogen-activated protein kinase kinase 4)
- CENPF (centromere protein F)
- APOLD1 (apolipoprotein L domain containing 1)
- PFKP (phosphofructokinase, platelet)
- SCAPER (S-phase cyclin A associated protein in the ER)
- MSN (moesin)
- YAP1 (Yes1 associated transcriptional regulator)
- IGF2 (insulin like growth factor 2)
- TBL1XR1 (TBL1X/Y related 1)
- SDC4 (syndecan 4)
- TTC28 (tetratricopeptide repeat domain 28)
- COA1 (cytochrome c oxidase assembly factor 1)
- IFIH1 (interferon induced with helicase C domain 1)
- BRIP1 (BRCA1 interacting DNA helicase 1)
- PTPN12 (protein tyrosine phosphatase non-receptor type 12)
- CDK17 (cyclin dependent kinase 17)
- ASXL1 (ASXL transcriptional regulator 1)
- ANKRD28 (ankyrin repeat domain 28)
- TPX2 (TPX2 microtubule nucleation factor)
- HELZ (helicase with zinc finger)
- KANSL1 (KAT8 regulatory NSL complex subunit 1)
- MON2 (MON2 regulator of endosome-to-Golgi trafficking)
